Organism: Mus musculus
Source: Enrichr library SysMyo Muscle Gene Sets
Set type: genes differentially expressed in disease samples or models against controls
Resource: http://sys-myo.rhcloud.com/

Down-regulated or lower (208):
Aadac, Aadat, Aass, Abcb11, Acaa1b, Acox2, Acsm1, Adh4, Adtrp, Agmat, Agxt, Agxt2, Ahsg, Akr1c12, Akr1c13, Akr1c14, Akr1c6, Akr1d1, Alb, Aldh8a1, Aldob, Ambp, Amdhd1, Angptl3, Aox3,
Apoa1, Apoa2, Apoc2, Apoc3, Apof, Apoh, Apon, Aqp9, Arg1, Asgr1, Azgp1, Baat, BC089597, Bhmt2, C4bp, C6, C8a, C8b, C8g, C9, Cpb2, Ces1c, Ces1g, Ces2a, Cfh,
Cfhr1, Cfhr4, Cfi, Cideb, Cmtm8, Comt, Cpn2, Cps1, Cyp1a2, Cyp2a12, Cyp2c23, Cyp2c29, Cyp2c37, Cyp2c50, Cyp2c70, Cyp2d10, Cyp2d26, Cyp2d9, Cyp2j5, Cyp2r1, Cyp3a11, Cyp3a13, Cyp3a25, Cyp4f14, Cyp4f15,
Cyp4v3, Cyp7b1, Crp, Dmgdh, Dnajc22, Dpyd, Dpys, Elovl2, F10, F12, F13b, F2, F5, F7, F9, Fabp1, Fam47e, Fbp1, Fetub, Fga, Fgb, Fgg, Fgl1, Fmo5, Ftcd,
Galm, Gc, Gchfr, Gjb1, Gjb2, Glyat, Gm20319, Gsta2, Gsta3, Gstm6, Gstt1, Gulo, H2-Q10, Haao, Hamp, Hao1, Hc, Hgfac, Hmgcs2, Hnf4a, Hpn, Hpx, Hsd3b5, Inhbc, Inhca,
Iqgap2, Itih1, Itih2, Itih3, Itih4, Keg1, Kmo, Kng1, Lcat, Leap2, Lect2, Lipc, Mal2, Masp2, Mat1a, Mbl1, Mbl2, Mst1, Mtarc1, Mug1, Mup3, Nat8f2, Nipsnap1, Nr1h4, Hrg,
Otc, Pah, Pcbd1, Pglyrp2, Pgrmc1, Pigr, Pipox, Pla2g12b, Plcxd2, Plg, Pm20d1, Rbp4, Proc, Pzp2, Rdh7, Reep6, Rgn, Sardh, Sec16b, Selenbp1, Serpina10, Serpina1a, Serpina1b, Serpina1c, Serpinc1,
Serpind1, Serpinf2, Slc10a1, Slc17a3, Slc26a1, Slc27a2, Slc27a5, Slc2a2, Slc6a13, Slco1b2, Smlr1, Srd5a1, Sult1b1, Sult1d1, Sult2a8, Tdo2, Tfr2, Tmem205, Tmprss6, Tmt1b, Ttc36, Ttpa, Ttr, Ugt2a3, Ugt2b1,
Ugt2b34, Ugt2b35, Ugt2b36, Ugt2b5, Ugt3a2, Uox, Upb1, Vtn

Gene set: MGS1338 Murine male age10to12w gastroc v liver GSE9954
Study: GSE9954
